# LJP005 HS578T 3H-dasatinib-0.37

Organism: Homo sapiens
Source: Enrichr library LINCS L1000 Chem Pert
Set type: genes differentially expressed after treatment with a drug or compound
Resource: https://clue.io/

Up-regulated or higher (42):
HSD17B6, HPGD, NOTCH2NLA, CDC25B, RHOBTB3, PPP3CA, IL13RA1, TOX3, PRTN3, PAN2, NFIL3, GOLGA8A, EPS8, S100P, HMOX1, TENT5A, N4BP2L1, RNF128, PDGFC, JCHAIN, ADAMTS5, AQP3, TM4SF1, TSPYL5, CADPS2,
VGLL4, DDX17, SYT17, TCN1, TMSB15A, LDB2, DDIT4, PSCA, LXN, STX1A, PSD3, PTN, MEF2C, NRGN, COL6A3, SLC2A10, RAB31

Down-regulated or lower (45):
- TNFRSF11B (TNF receptor superfamily member 11b)
- CTSV (cathepsin V)
- CCN2 (cellular communication network factor 2)
- NFKBIA (NFKB inhibitor alpha)
- MCL1 (MCL1 apoptosis regulator, BCL2 family member)
- G0S2 (G0/G1 switch 2)
- RTN1 (reticulon 1)
- RARRES2 (retinoic acid receptor responder 2)
- PDHX (pyruvate dehydrogenase complex component X)
- KLF6 (KLF transcription factor 6)
- SERPINB7 (serpin family B member 7)
- ELN (elastin)
- MME (membrane metalloendopeptidase)
- KRT18 (keratin 18)
- PTHLH (parathyroid hormone like hormone)
- FLRT2 (fibronectin leucine rich transmembrane protein 2)
- DUSP14 (dual specificity phosphatase 14)
- TNFAIP3 (TNF alpha induced protein 3)
- PCDH7 (protocadherin 7)
- GLUL (glutamate-ammonia ligase)
- ZBED2 (zinc finger BED-type containing 2)
- ADRB2 (adrenoceptor beta 2)
- ATF3 (activating transcription factor 3)
- GBP1 (guanylate binding protein 1)
- RPL39L (ribosomal protein L39 like)
- F3 (coagulation factor III, tissue factor)
- MAFF (MAF bZIP transcription factor F)
- AMOTL2 (angiomotin like 2)
- SERPINB2 (serpin family B member 2)
- JUN (Jun proto-oncogene, AP-1 transcription factor subunit)
- TACSTD2 (tumor associated calcium signal transducer 2)
- SAMD4A (sterile alpha motif domain containing 4A)
- ARHGAP29 (Rho GTPase activating protein 29)
- CRIM1 (cysteine rich transmembrane BMP regulator 1)
- FGFBP1 (fibroblast growth factor binding protein 1)
- TUSC3 (tumor suppressor candidate 3)
- CCL2 (C-C motif chemokine ligand 2)
- PMAIP1 (phorbol-12-myristate-13-acetate-induced protein 1)
- CCN1 (cellular communication network factor 1)
- NRG1 (neuregulin 1)
- GADD45A (growth arrest and DNA damage inducible alpha)
- TUBB2A (tubulin beta 2A class IIa)
- EDN1 (endothelin 1)
- ATP1B1 (ATPase Na+/K+ transporting subunit beta 1)
- GADD45B (growth arrest and DNA damage inducible beta)
